Organism: Homo sapiens
Source: Harmonizome dataset Tahoe Therapeutics Tahoe 100M Perturbation Atlas
Set type: drug perturbation
Association: gene-drug perturbation associations by differential expression of gene following drug perturbation
Measurement: gene expression by RNA-seq

Increased expression (100):
PTMA, GPRC5A, CTNNB1, NPM1, CTNND1, MACC1, ARHGEF12, PPP1R15A, YWHAZ, SEMA3B, RPS3, PLAUR, HSP90AB1, KMT2C, SLC2A1, ITGB1, TMSB4X, DCBLD2, DNAJC5, RPS12, B4GALT5, NCKAP1, PCBP2, SET, DIAPH1,
EEF2, SNX9, MED13L, RPL3, POTEF, CD46, FAM3C, DCUN1D3, RPL4, MATR3, SDC4, ANP32B, OGA, AHNAK, AFDN, TMEM41B, HNRNPU, ANXA11, TPM4, ELF3, MYH9, ACTG1, ANKRD11, RNF149, MYL6,
SERINC3, MYOF, SLC20A1, ZNF148, CKAP5, NEK7, APP, LUC7L2, GIGYF2, TPM3, MKI67, MYO5B, EEF1A1, HNRNPA1, VMP1, ACTN4, RPL37A, PRRC2C, KTN1, BZW1, PHC3, STRN3, PTPN12, PTEN, NR6A1,
MIER1, PTPN1, SKAP2, VAPA, EIF4B, FAR1, HNRNPR, EIF4A1, ADAM17, MKRN1, LMTK2, RRAS2, CENPF, ITPR3, TOP2B, C1GALT1, GPBP1, SNX13, TJP2, IPO7, PRPF6, SRSF11, LRRFIP2, KMT2E, PTK2

Decreased expression (100):
- GAPDH (glyceraldehyde-3-phosphate dehydrogenase)
- FTL (ferritin light chain)
- PPDPF (pancreatic progenitor cell differentiation and proliferation factor)
- EGR1 (early growth response 1)
- MAML2 (mastermind like transcriptional coactivator 2)
- NFAT5 (nuclear factor of activated T cells 5)
- GNAS (GNAS complex locus)
- RAB7A (RAB7A, member RAS oncogene family)
- NCEH1 (neutral cholesterol ester hydrolase 1)
- ABTB2 (ankyrin repeat and BTB domain containing 2)
- ANKHD1 (ankyrin repeat and KH domain containing 1)
- ZSWIM6 (zinc finger SWIM-type containing 6)
- SMURF2 (SMAD specific E3 ubiquitin protein ligase 2)
- MYO1E (myosin IE)
- CTNNA2 (catenin alpha 2)
- NUFIP2 (nuclear FMR1 interacting protein 2)
- IFRD1 (interferon related developmental regulator 1)
- CEMIP2 (cell migration inducing hyaluronidase 2)
- INTS6 (integrator complex subunit 6)
- ARIH1 (ariadne RBR E3 ubiquitin protein ligase 1)
- CEMIP (cell migration inducing hyaluronidase 1)
- APLP2 (amyloid beta precursor like protein 2)
- KCNH8 (potassium voltage-gated channel subfamily H member 8)
- SDK1 (sidekick cell adhesion molecule 1)
- BZW2 (basic leucine zipper and W2 domains 2)
- OXSR1 (oxidative stress responsive kinase 1)
- GOLGB1 (golgin B1)
- EHBP1 (EH domain binding protein 1)
- NDRG1 (N-myc downstream regulated 1)
- RALY (RALY heterogeneous nuclear ribonucleoprotein)
- RPL35A (ribosomal protein L35a)
- IMMP2L (inner mitochondrial membrane peptidase subunit 2)
- FBXO11 (F-box protein 11)
- ZBTB38 (zinc finger and BTB domain containing 38)
- CADPS (calcium dependent secretion activator)
- TSC22D2 (TSC22 domain family member 2)
- GMDS (GDP-mannose 4,6-dehydratase)
- H1-0 (H1.0 linker histone)
- MORF4L2 (mortality factor 4 like 2)
- RABGEF1 (RAB guanine nucleotide exchange factor 1)
- TJP1 (tight junction protein 1)
- SLC12A2 (solute carrier family 12 member 2)
- RPS6 (ribosomal protein S6)
- UBAP2 (ubiquitin associated protein 2)
- ATP1B3 (ATPase Na+/K+ transporting subunit beta 3)
- PTPRK (protein tyrosine phosphatase receptor type K)
- CDK13 (cyclin dependent kinase 13)
- TIMP2 (TIMP metallopeptidase inhibitor 2)
- VCL (vinculin)
- FOSB (FosB proto-oncogene, AP-1 transcription factor subunit)
- FUS (FUS DNA/RNA binding protein)
- ZBTB20 (zinc finger and BTB domain containing 20)
- PCSK5 (proprotein convertase subtilisin/kexin type 5)
- NABP1 (nucleic acid binding protein 1)
- CTSD (cathepsin D)
- LOC112694756 (uncharaterized LOC112694756)
- FNDC3B (fibronectin type III domain containing 3B)
- SLC38A2 (solute carrier family 38 member 2)
- IER3 (immediate early response 3)
- POLR2A (RNA polymerase II subunit A)
- HM13 (histocompatibility minor 13)
- SQSTM1 (sequestosome 1)
- SETX (senataxin)
- TTC3 (tetratricopeptide repeat domain 3)
- PABPC1 (poly(A) binding protein cytoplasmic 1)
- HDLBP (high density lipoprotein binding protein)
- SNTB1 (syntrophin beta 1)
- ASNS (asparagine synthetase (glutamine-hydrolyzing))
- HERC4 (HECT and RLD domain containing E3 ubiquitin protein ligase 4)
- HSP90B1 (heat shock protein 90 beta family member 1)
- PGK1 (phosphoglycerate kinase 1)
- PPP1R13B (protein phosphatase 1 regulatory subunit 13B)
- RCOR1 (REST corepressor 1)
- NLK (nemo like kinase)
- COPB2 (coat protein complex I subunit beta 2)
- NOP58 (NOP58 ribonucleoprotein)
- FAM107B (family with sequence similarity 107 member B)
- MX2 (MX dynamin like GTPase 2)
- RPL28 (ribosomal protein L28)
- EXOC4 (exocyst complex component 4)
- SMC4 (structural maintenance of chromosomes 4)
- SPTAN1 (spectrin alpha, non-erythrocytic 1)
- PDIA3 (protein disulfide isomerase family A member 3)
- FAM53C (family with sequence similarity 53 member C)
- IRS2 (insulin receptor substrate 2)
- IARS1 (isoleucyl-tRNA synthetase 1)
- VTI1A (vesicle transport through interaction with t-SNAREs 1A)
- KDM5B (lysine demethylase 5B)
- CRIM1 (cysteine rich transmembrane BMP regulator 1)
- KRT19 (keratin 19)
- SMAD2 (SMAD family member 2)
- TRIM24 (tripartite motif containing 24)
- TFRC (transferrin receptor)
- MAP1LC3B (microtubule associated protein 1 light chain 3 beta)
- STAU1 (staufen double-stranded RNA binding protein 1)
- SLC4A7 (solute carrier family 4 member 7)
- TMSB10 (thymosin beta 10)
- LDHA (lactate dehydrogenase A)
- GNB1 (G protein subunit beta 1)
- CD55 (CD55 molecule (Cromer blood group))

Gene set: Ivabradine (hydrochloride)_SW1417
Ivabradine (hydrochloride) perturbation in SW1417 cell line (Tahoe Therapeutics)
